Organism: Homo sapiens
Source: Enrichr library LINCS L1000 Chem Pert
Set type: genes differentially expressed after treatment with a drug or compound
Resource: https://clue.io/

Up-regulated or higher (24):
CREB1, EDEM2, EN2, MYO1F, C6orf15, PRLR, IFT122, BBIP1, CDX1, AKR1A1, CAPRIN1, ARHGEF10, KDM4A, TDRD3, ALMS1, CACNA1D, NPAS2, KHDRBS3, ITGA8, BTN3A2, ITGBL1, AKIRIN2-AS1, PRY, MSX1

Down-regulated or lower (56):
- CASP3 (caspase 3)
- P4HA2 (prolyl 4-hydroxylase subunit alpha 2)
- ENPP1 (ectonucleotide pyrophosphatase/phosphodiesterase 1)
- JADE2 (jade family PHD finger 2)
- ADSS2 (adenylosuccinate synthase 2)
- DTNB (dystrobrevin beta)
- BATF (basic leucine zipper ATF-like transcription factor)
- UBE3C (ubiquitin protein ligase E3C)
- DSG2 (desmoglein 2)
- CRK (CRK proto-oncogene, adaptor protein)
- CA12 (carbonic anhydrase 12)
- HFE (homeostatic iron regulator)
- HNRNPL (heterogeneous nuclear ribonucleoprotein L)
- CNOT4 (CCR4-NOT transcription complex subunit 4)
- BTN3A1 (butyrophilin subfamily 3 member A1)
- EML3 (EMAP like 3)
- CHMP6 (charged multivesicular body protein 6)
- CROCC (ciliary rootlet coiled-coil, rootletin)
- CCNC (cyclin C)
- EXTL1 (exostosin like glycosyltransferase 1)
- SKP1 (S-phase kinase associated protein 1)
- ADRB1 (adrenoceptor beta 1)
- RBM15B (RNA binding motif protein 15B)
- CDC14B (cell division cycle 14B)
- ZMIZ1 (zinc finger MIZ-type containing 1)
- PVRIG (PVR related immunoglobulin domain containing)
- CDK2 (cyclin dependent kinase 2)
- TMEM230 (transmembrane protein 230)
- ANXA5 (annexin A5)
- CD84 (CD84 molecule)
- OXCT1 (3-oxoacid CoA-transferase 1)
- ABHD2 (abhydrolase domain containing 2, acylglycerol lipase)
- EIF1 (eukaryotic translation initiation factor 1)
- STAT5B (signal transducer and activator of transcription 5B)
- RPL39L (ribosomal protein L39 like)
- HROB (homologous recombination factor with OB-fold)
- BSPRY (B-box and SPRY domain containing)
- ITGB5 (integrin subunit beta 5)
- ANKRD36BP2 (ankyrin repeat domain 36B pseudogene 2)
- GRK3 (G protein-coupled receptor kinase 3)
- DYRK1B (dual specificity tyrosine phosphorylation regulated kinase 1B)
- NAXD (NAD(P)HX dehydratase)
- LYRM1 (LYR motif containing 1)
- CTNND1 (catenin delta 1)
- GABRR2 (gamma-aminobutyric acid type A receptor subunit rho2)
- CBFA2T2 (CBFA2/RUNX1 partner transcriptional co-repressor 2)
- ATP2A3 (ATPase sarcoplasmic/endoplasmic reticulum Ca2+ transporting 3)
- ANXA11 (annexin A11)
- TIMM17B (translocase of inner mitochondrial membrane 17B)
- CNTLN (centlein)
- CD86 (CD86 molecule)
- CREBL2 (cAMP responsive element binding protein like 2)
- ALDH18A1 (aldehyde dehydrogenase 18 family member A1)
- RECK (reversion inducing cysteine rich protein with kazal motifs)
- DPYD (dihydropyrimidine dehydrogenase)
- BAD (BCL2 associated agonist of cell death)

Set: CPC005 VCAP 24H-purvalanol a-10.0
